NDUFS3
Homo sapiens, Harmonizome dataset LINCS L1000 CMAP CRISPR Knockout Consensus Signatures

NADH dehydrogenase (ubiquinone) Fe-S protein 3, 30kDa (NADH-coenzyme Q reductase). This gene encodes one of the iron-sulfur protein (IP) components of mitochondrial NADH:ubiquinone oxidoreductase (complex I). Mutations in this gene are associated with Leigh syndrome resulting from mitochondrial complex I deficiency.[provided by RefSeq, Apr 2009] (NCBI Entrez Gene Database, 4722)

Link: https://ncbi.nlm.nih.gov/gene/4722
Set type: gene perturbation
Association: gene-gene associations by differential expression of gene A following perturbation of gene B
Measurement: gene expression by L1000 assay

Increased expression (250):
HS2ST1 CASP10 S100A8 AQP3 SLC47A1 AMIGO2 GUCY2C LPAR6 CEMIP CAMK2N1 NELL2 HBD PIP5K1B S100A7 LRP4 TMEM158 ADM AKR1C3 CLIC3 ID4 VLDLR CEACAM5 PRAME PBX1 ADI1
KRT7 SH3YL1 SLC15A2 PLIN2 KYNU NTS PRKCA GJA1 MARCKSL1 WFDC1 HEPH ZFP36L2 NPR3 KRT19 TXNDC9 SLC6A8 DKK1 ABCG2 SCN3A FGFR3 LXN IGFBP5 CXADR TRIB2 EFHD1
DEPTOR FBP1 PIEZO1 NDNF TSPAN7 SLC14A1 TFRC EPCAM EAF2 SORD ALOX5 CSTA TNFSF10 SLC5A6 TBL1XR1 SELENBP1 NEDD9 CEACAM1 GABRP FCER1A DUOX2 S100A9 SIDT1 PDZK1IP1 CSRP3
MMP7 RPS4Y1 QPCT PRP4K AMMECR1 MMP12 GAD1 GNPTAB AHSP ALDH5A1 ARHGEF3 STON1 KIF20A NID1 DMD IKBKE MSH2 AK4 KCNN4 ANXA1 FXYD3 CD38 ELF3 GALC CA12
DCP2 METAP1 SPINT2 GREB1 PDGFRA DENND1B HSD17B6 ALAD COBLL1 INPP4A RAB25 SPOCK1 SLC22A4 SSBP3 ANOS1 SPEN DLEU1 WT1 SERPINA1 GPRASP1 PCP4 HOXA10 RARRES1 DNAJC12 HOPX
TCEA1 LEF1 SAXO6 SCRG1 DYNC1I1 NR2F1 CMAHP GPM6A CNOT8 OPN3 CBR4 BUB3 ACE2 GNG4 CHPT1 VBP1 RRM2 MBOAT2 TRIM24 SLC30A1 MYB COL11A1 P3H2 CTSH TCEAL1
CSGALNACT1 NUDT4 NPTX2 CASP8 NEBL SLC27A2 JCHAIN NUP37 MAGEA3 LMO3 KDM5D MUC5B TCAF1 CA8 SKIC8 VAMP8 CROCCP2 INAVA CDC42EP3 MAMLD1 ADD2 ALAS2 PAPOLG SMARCA2 MDFIC
CCNF CHGB TRAT1 EMX2 SUB1 SDC1 SORBS2 SQLE KRT13 CD200 PLPPR1 EDEM1 ACP3 SLC44A4 H2AZ2 SUSD4 WIF1 H1-2 S100PBP CD96 DLX5 EXTL2 OSBPL10 UNG PSMA2
CYP11A1 CCR2 KRT5 MAP2K6 CXCL11 R3HDM2 KLHDC8A TADA2A FERMT1 SERPINI1 ELP1 CST1 ARHGAP6 KCNJ16 ANKRD36 LMOD1 LRRN3 HDAC9 ENTPD3 LGALS13 KCNJ15 MAT2B ESR1 PADI3 DLK1
HSDL2 MAP3K5 KDM3B HBB EGLN3 KANK1 SCGB1D2 ORC1 CRIP1 SLC12A1 DIO2 CADM1 PRKD1 ZMYM2 LAMP5 SSX2IP GALNT1 SULF1 TFAP2C VSNL1 CYP1B1 VAV3 TMEM183A MMADHC UGP2

Decreased expression (248):
FIS1, MGLL, BMP2, NFKBIE, G0S2, HSPA1A, ETS2, CNTN1, CD81, GNG11, SPINK1, AZGP1, MBL2, ARHGAP29, PEG10, F2RL1, MET, PCDH17, TFPI2, SLIT2, IGF2BP3, TRIP6, CCL19, ACOT9, EFNB2,
VWF, ACSL1, ELK3, APOLD1, TNFRSF10B, AMDHD2, MAFB, BEX3, THBS4, GOLM1, SGCE, GUCY1A1, SFRP1, GPX3, ZNF91, CRP, PDGFRL, CD9, YTHDF1, DPT, IL7R, RGS5, MECOM, ANO1, CAV2,
RETREG1, RFTN1, HLA-DPA1, GARS1, IER5, GSN, MFAP2, HMOX1, KHDRBS3, GPX4, LIMCH1, SLC43A3, RYR1, RGS1, GBA1LP, RRAGD, TBC1D16, RGL1, EHHADH, PXDN, LRIG1, CRK, CTSG, BIRC3, GPR20,
PLA1A, RASSF2, RNASE1, LAMB3, EVA1B, NBPF10, FAM107A, SCG5, BRD4, CLEC3B, KLF6, ZFHX4, IGHMBP2, ZBTB38, AUTS2, AREG, PTPRE, AKAP12, CARD10, GPC3, AP1S1, SC5D, SH3TC1, GNB2, AK1,
ARG1, TRIO, FXYD1, BIN1, ATP5ME, MAGED2, RARRES2, LPAR1, CDV3, UGT2B4, PTN, STUB1, STAB1, ERG, TTR, POLR2J, CPE, ANKRD11, DUSP4, S100A2, ABLIM3, DSE, C9, FGL1, UPP1,
EDF1, MFAP4, C6, INTS3, SPINK2, CTBP2, ICAM2, STK39, ELN, IL1B, GEM, CEBPG, SLC38A1, CFB, ACKR3, LGALS1, PPIF, ZNHIT1, BRD2, ANKS1A, ARPC1B, EMP1, GSTP1, CDKN1A, LAT2,
ZBTB16, FRS2, ACKR1, RGS3, PROCR, MARCKS, PLVAP, MEF2C, EHD4, GPX1, GPR137B, SYNE1, WLS, ANXA3, ABHD6, C1orf54, KCTD12, TSC22D2, NPY, HPX, TGFBR2, H1-0, RFC2, LRRC17, GUK1,
NUDT9, LRRFIP1, TCF4, HPN, TMEM176B, MAT1A, MPC1, RELB, DEFB1, ADH1B, FBN1, THBD, XPNPEP1, ANPEP, MEOX1, MCL1, ADIRF, TOMM34, PJA1, KIF5B, ANXA5, TFIP11, CD1C, HLX, PPP1R1A,
PPP1R7, INPP1, CD93, SRPX, KCNJ2, KRAS, ZNF423, ATF3, ADGRG2, PLIN1, CDCA4, MT1E, HLA-DRA, CDH5, CES1, ADH1C, TCEAL9, OGN, JMJD6, PDPK1, CPVL, CLU, EIF4H, HLA-DQA1, LOX,
ARL6IP4, FAM50A, CFH, CAV1, NDUFS8, MXD4, WDR45, GPR37, FXYD6, SPRY2, ADIPOQ, EIF6, RHOD, MAGED1, NUTF2, CCL21, SOX11, ME3, PXDC1, CSNK1E, SEMA6A, PFDN2, ENPP2
